Set: MAPK10.MAPK8.MAPK9.TTK CPC002 HCC515 24H:BRD-K01567962-001-07-3:10
Species: Homo sapiens
Database: KEA3, L1000FWD kinase drug targets library
Content: genes that change under drugs that target the kinase (L1000)

Genes (465):
AARS1, ABCC3, ABCG1, ABL1, ACADM, ACAT2, ADA2, ADAM28, ADAMDEC1, AGA, AHR, AK4, ALB, ALDH1A3, ALDH3B1, ANO10, ANP32E, ANPEP, ANXA10, AP5M1, ARG2, ARHGEF40, ARL5A, ARMCX6, ASCL1,
ASNS, ASPH, ATF3, ATF4, ATP1A2, ATP1B3, ATP2C1, ATP5MC2, ATP6V1B1, AVPI1, AZGP1, BACE1, BAD, BASP1, BBOX1, BCL2A1, BEX1, BEX3, BPHL, BTG2, BTG3, CA12, CACNA2D2, CADM1, CALD1,
CAMK2N1, CAPN2, CARS1, CASP1, CASP7, CAST, CBS, CCDC47, CCL2, CCL20, CCND2, CCNE2, CD14, CD24, CD59, CD9, CDA, CDC25A, CDH3, CDKN2A, CEACAM6, CELF2, CEP135, CEP57, CES1,
CFD, CFH, CHAC1, CHD7, CHEK1, CHI3L1, CHI3L2, CHST15, CIAO3, CITED2, CKB, CLC, CLDND1, CLEC2B, CLU, CMAS, CNPY2, COL13A1, COL4A3, CPS1, CRABP2, CRELD2, CRIP1, CSGALNACT1, CSRP1,
CSRP2, CTAG2, CTNNA1, CTSE, CX3CR1, CXCL5, CYBB, CYC1, CYCS, CYP51A1, CYRIA, DACH1, DAPK1, DDIT3, DDX17, DDX3Y, DEFA4, DHCR24, DHCR7, DHRS9, DKK1, DLD, DLG5, DMD, DMTF1,
DSP, DST, EBP, ECM1, EIF1, EIF1AY, EIF4A1, EIF4EBP1, EIF5A, ELOVL5, EMP1, ENTPD1, EPAS1, EPB41L3, EPHB2, EPRS1, ERP29, ETNK1, EVI2A, EZR, FABP1, FABP5, FABP7, FADS1, FCER1G,
FCGBP, FCGR1BP, FCGR2A, FCGR2C, FGFR1, FGFR3, FN1, FOLR1, FOXM1, FXYD3, FZD3, FZD7, GABRE, GALNT14, GALNT7, GATA6, GBP1, GBP2, GCNT3, GHITM, GLG1, GLOD4, GMPR, GNAI1, GNG10,
GOLGA8H, GOLT1B, GOT2, GPC3, GPI, GPM6A, GPRC5A, GRN, GSTA1, GTF2E2, GUCY1A1, GUCY1B1, GUSB, HCAR3, HCP5, HERPUD1, HEXB, HK1, HLA-DQA1, HLA-DQB1, HMGB2, HMGCS1, HMGN4, HNRNPD, HOPX,
HS3ST2, HSD11B2, HSPA4L, IARS1, ID1, ID2, IDH2, IDH3A, IER3, IFI6, IFIT1, IGF2BP3, IGFBP4, IGFBP6, IGHM, IGKC, IGKV1-5, IGKV4-1, IGL, IGLJ3, IGLV2-23, IKBKE, IL1R2, IL32, IL6R,
INSIG1, IRS2, IRX5, ISG20, ITGAM, ITGB2, JAG1, JCHAIN, KANK1, KCNE4, KCNJ16, KCNMB1, KLHL2, KRAS, KRT14, KRT15, KRT16, KRT17, KRT5, KRT6A, KRT6B, KTN1, LAMP3, LDHB, LDLR,
LGALS3, LILRA2, LITAF, LPAR1, LPXN, LRP8, LSS, LST1, LTBP3, LY6E, LYZ, MAFB, MAGEA12, MAGEA3, MAGEA6, MAN1A1, MAP4K4, MBNL2, MBOAT7, MBP, MDK, MICALL1, MICB, MIR22HG, MMP7,
MRPL13, MSMB, MSMO1, MTHFD2, MUC1, MVP, MXI1, MYB, MYLK, MYO6, N4BP2L2, NAMPT, NARF, NAV3, NDC1, NDNF, NDRG1, NEFL, NIBAN1, NKX2-2, NPIPA1, NPTX2, NPY1R, NT5E, NUPR1,
NXF1, OLFML2A, OLFML3, P2RY13, P4HTM, PALLD, PAM, PCCA, PCM1, PCOLCE, PCOLCE2, PDE4B, PDGFC, PDLIM4, PEX3, PF4, PGK1, PHGDH, PHLDA2, PKD1P1, PKP2, PLAT, PLCXD1, PLIN2, PLK2,
POLR2I, POSTN, PPARD, PRDX2, PRKAR2B, PRKCQ, PROM1, PROS1, PRR7, PSAT1, PSIP1, PSMB3, PSME4, PSPH, PTGS1, PTK2, PTPRD, PURA, PVALB, PXMP2, PYCR1, PYROXD1, QSOX1, R3HDM2, RAB27A,
RAD51C, RAMP1, RAP1GAP2, RASA1, RELB, RGS10, RHOBTB3, RPS4Y1, RRAGD, S100A10, S100A2, S100A7, S100P, SARS1, SC5D, SCD, SCG2, SCG5, SCGB1A1, SELENOP, SELL, SERPINA3, SFN, SFRP1, SFTPA2,
SHMT2, SINHCAF, SLC12A2, SLC19A2, SLC1A4, SLC25A46, SLC26A2, SLC27A2, SLC38A2, SLC39A14, SLC43A3, SLC52A2, SLC5A3, SLC5A6, SLC7A1, SLC7A11, SLPI, SOX4, SPECC1L, SPINK2, SPON1, SPTSSA, SQLE, SSX2IP, ST3GAL5,
ST6GAL1, STARD13, STK26, STK39, TAP1, TARS1, TBL1XR1, TBXA2R, TCF4, TCP1, TCTN1, TENT5A, TESC, TFRC, TIAM1, TIMM9, TIPARP, TM4SF4, TMEM135, TMEM14A, TMEM176B, TMEM47, TNFAIP2, TNFAIP3, TNFAIP6,
TNIK, TNIP1, TOX3, TPD52, TPP1, TRAF5, TRBC1, TRD, TRIB3, TRIM16, TSC22D3, TSKU, TSPAN13, TSPAN4, TSPAN8, TSPYL5, TUBB2A, TUBB2B, TWIST1, TXNIP, TYROBP, UBE3B, UQCRFS1, VAMP1, VAV3,
VCAM1, VNN1, WIF1, WNK1, WNT5A, WSB1, WWP1, XIST, XYLT1, YES1, YWHAZ, ZDHHC7, ZFP36L2, ZNF232, ZNF654
